GSE151083 0 V 1 ENZALUTAMIDE HUMAN
Homo sapiens, Enrichr library RummaGEO DrugPerturbations 2025

Study: GSE151083
Set type: genes differentially expressed after treatment with a drug or compound
Resource: https://rummageo.com/

Up-regulated or higher (837):
DOK4, RTKN2, AKR1E2, SYT4, UBA2, MISP, KBTBD7, UQCC1, POU6F1, RTN2, SNX27, PCDHA2, ACE, CEBPZ, BICDL1, ANO4, SPINK5, METAP2, GNAI2, ANO6, PLEKHO1, SRRM4, TULP4, PROS1, RNF146,
CYP1A1, TMEM68, SLITRK1, SPATA2L, A1CF, DAND5, NBPF3, CALHM2, CFAP73, H3-3B, NDUFB2, NIPSNAP3A, MAPK8IP2, TPR, UTY, DENND6B, OR51B5, CFC1, TTC33, ELOVL6, EPS8, NFYA, CBLN2, FAR2, TUBB3,
MDN1, CHRNA2, MCL1, SYT10, TNS3, MAD2L1, CDH15, SMAD9, PRPF38B, C5, CDS2, NUP205, SPOUT1, NLRP4, MYL6B, GALM, DNAH1, SGCE, TMED4, LRWD1, SCAMP5, GDE1, KCMF1, CLTC, BEND3,
BTBD3, SLITRK6, KBTBD11, CCKBR, MAGI3, ZFP62, TMEM62, TTC3, SCYL3, GPSM2, SUDS3, CLPTM1, ZBTB10, RNF144B, FBXL15, ARPIN-AP3S2, NAB1, CDK2, LRFN5, FANCD2, CLU, DAZAP2, GNPTAB, DPYSL3, TIMP1,
EEIG2, NPR1, GNG4, NPM2, SCN8A, TGOLN2, TMEM179, IQSEC2, VPS41, MYO5B, SPATA33, CWF19L2, NBAS, H2BC26, AKAP9, TSPAN8, HMGB2, EXD3, CAMK2D, PAQR7, DTNA, KCNMB4, AKR7A2, LIN9, MAP1LC3A,
UGT8, HRNR, VSTM2L, MARCHF9, DPYD, APBB1, FGFR3, RAB33B, TBX20, CYGB, PTK2B, DLGAP1, ALMS1, ITM2C, PRSS50, RAB5B, H1-3, TMBIM6, TUBB2B, SEMA4G, DYNC2LI1, PBLD, ELF3, UGDH, ANK2,
SENP1, MAGEA4, TMOD2, PCDHA12, MMP14, PPP1R16B, ESYT2, CCT2, TMEM181, SHC2, SNRPG, NR1H4, XK, ZNF638, UNC13B, ASB9, DHX15, PNPT1, STMN1, WDR48, SFMBT2, CD24, PDE5A, PABPC4L, TCEA3,
GLYAT, ELAPOR1, SRFBP1, SGCZ, HNRNPAB, CAMK2B, TMEM38B, COL5A2, ZNF98, HOXB8, ZNF729, SCUBE2, ID2, SLC8A2, RBFOX2, DTX4, OCRL, GKN1, UNC119B, PLEKHA6, TRIM9, VAV3, GJD3, CCND1, HTR1F,
NDUFS1, PCDHB10, PCDHA8, KIDINS220, ST6GALNAC5, HSD17B11, NUP133, H2AC4, LYRM2, PITX2, SLC17A6, PCDHB8, TBX18, KCNH4, ADGRB2, PRXL2A, DMRTA1, DNALI1, CACNB3, PAFAH1B3, PLPPR4, PLA2G7, MUC13, ZNF596, NMNAT2,
KDM5D, GABRB2, PCDHA13, HGFAC, IQGAP1, AP3B2, SEC11A, INPP5J, COL4A3, ZNF736, CYTH2, TWIST1, MAPKAPK5, ATP6V0A2, GPNMB, CAND2, BEX2, RIMS3, HACD3, TNKS, AVPR1A, CGB2, KLHL12, CCN2, DKK1,
SHPRH, PARVA, URB2, RASA4, HMGCL, RELN, RAB3IP, HIF1AN, RAP1GAP, LGR5, PAIP2B, HLA-DRA, PDE4DIP, HBG2, MAPK11, TRIM35, ATP1A3, PGAM2, TMEM106C, PLXND1, ZGRF1, PCSK9, PKIB, YME1L1, ID3,
CYP51A1, H2AZ2, BAZ2B, ZNF676, TOX, DONSON, PHTF1, SECISBP2, ITGA1, SCRN1, STAC, NUP107, TNIK, KIF15, BCL7A, DST, CELF3, NLGN2, MEX3A, COPZ2, POLR3GL, ZMYM3, LASP1, NKX2-5, SSBP2,
SF3B1, H2AC21, ZNF592, CTDSPL, GSTO2, PPP1R13L, RNF43, RBM8A, RPS27, APAF1, GAB2, PCDHA5, IRS2, APPL1, PTPRB, PPP1R15A, APLN, SYTL2, SLC6A15, GALNT11, FAXC, DUT, B3GALNT1, TMT1A, SART3,
BLACAT1, P3H3, C2CD5, STAT4, RGS2, PCDHA10, POLE2, ALDH3A2, RBM11, ARHGEF37, ATG10, SYK, UBR4, ZNF629, NLRP1, SLF2, PXMP2, RAB39A, ABCB10, SYT5, EPHX2, ABCA3, PXMP4, SPINK1, AKR1B10,
NDRG4, RPS3A, VMA22, LPGAT1, NHSL1, ANKIB1, SINHCAF, AFDN, DNAJC22, CDKL1, PCDHGA5, NIPAL3, SRI, TMEM108, MRPL43, MYNN, EIF5AL1, SLC27A3, FLG, DHTKD1, MTMR4, NID1, TMEM50A, MARK1, CDK5R2,
TUSC3, ATP5MF, PDS5A, ADAMTS19, SLC12A4, CEP350, STARD3NL, ZNF789, SYF2, KLK11, SH3BGRL2, ZNF12, BDH2, STAT6, FAT4, NUP160, TTC5, PLXNA2, ZNF711, CD44, CLMN, BSN, CDH6, ANKLE2, DTL,
LRATD1, PNMA2, GPR162, HIBADH, ZNF117, CYFIP2, ZNF704, OTOP3, POGLUT3, NKX2-3, DNAAF3, BPIFA2, USP53, BMP2, MAN1A1, KDELR2, SNTB1, CSPG4, PLEKHG6, STMN3, DACH1, TMSB10, NEMP1, SOAT1, TNNI3,
DIS3, SERPINH1, AREG, USP42, ADRA2A, APH1A, WDTC1, IPO9, DZIP3, ETV4, PTCHD1, RASAL2, RPS4Y1, PON2, PCDH18, PLS3, TSPOAP1, SLC17A5, NCAPG, CRYZL2P-SEC16B, SNX9, MGAT4A, ZFYVE19, CHRNE, PCLO,
TOP2A, BCOR, GLRB, SMC1B, CALM3, KCTD3, PCDHA3, ORC3, SMARCA1, CA10, VWA3A, ZNF723, ENHO, PCDHA4, WDFY3, FAM111B, NUCKS1, PLCB1, MYRF, ZNF502, E2F2, MEST, ADIRF, LHX8, NRXN1,
DNMT3A, MTR, ZNF260, SCIN, SLC1A1, NDUFA10, MINDY4, IRS1, COLEC12, ARNT2, CTDSP1, IRAK1BP1, BTRC, ACCS, CDK14, DOCK1, SUPT16H, CLIC3, NAV1, SEZ6L2, SSX3, TM7SF3, TPTE, UNG, CHRNB2,
PTCH1, RGS11, PTMS, TMEM237, MVP, FRAS1, CLDN11, ZBTB20, ZNF124, SSX2, ARHGAP20, PPP1R18, NDNF, PCDHA7, TMC5, TMPO, TMT1B, ALX4, FIBCD1, HMGN2, RNF185, APOH, PTPRK, NELL2, LONRF2,
SERPINB1, C6orf89, TRAFD1, VPS36, SVIL, CPNE8, DPYSL2, CA8, PRB3, BRCA1, ESYT1, PYROXD1, ADAM22, MDK, RIPPLY2, DCAKD, MZT1, S100A10, TRPV4, NUP43, DNAJC6, SRRM3, LAPTM4B, CLIP1, SLC39A1,
C3orf70, KLK13, SPESP1, GPALPP1, TDRD7, NAPB, MOXD1, TDRD9, RIMS2, TEAD2, MYOF, ABI2, PDE4D, PLEKHF2, DOCK8, SEMA6A, MSH2, ENO2, BTC, AVL9, SP140L, SMPDL3A, USP47, KHDRBS2, HACE1,
DPYSL5, ZNF595, FCHO1, PKN3, POLE, PCDHGA10, DOCK7, TXNIP, C2CD4C, DYNLT1, TRANK1, TMEM198, GPATCH8, TRIB1, TRIM3, PROKR1, HNRNPC, AHNAK2, HP1BP3, EPHA10, TUBA1A, ANKRD52, PITHD1, TCAF1, CHST15,
SV2A, CSRNP2, MDFIC, ZDBF2, GMPR, CHRM2, PLA2G3, ZSWIM5, SPTSSB, MFAP2, ALDH7A1, ENTPD7, SLIT3, PCM1, ZNF619, LIMA1, PIP4K2C, RHBDD1, SPTBN1, ADCY6, BORA, PNMA8A, ZNF503, MDM4, GPRC5D,
RRP15, TMEM178B, CDH19, SIK2, KIF16B, PPM1E, NEFH, TRPS1, ADGRB3, C3orf52, YIPF4, FANCI, SAP30, DDAH2, CDC5L, SORBS1, CDH23, GJA1, WAPL, VAV1, REPS1, ARL10, CELSR3, LRRC8A, MCCC2,
TIRAP, NNT, NHLRC2, MAPRE2, COX7A2, PCDH7, DTX3, HMBOX1, PRSS23, EPS8L1, RIBC2, HNRNPR, IRX3, LMO7, TRIM47, LGALS1, WDR17, RBM12, CLIP2, SCG3, CCDC74B, ATP8A1, NES, RSPO4, SERTAD2,
SBNO1, SLC47A1, MTCL3, AP5B1, PCDHB6, KDM5A, SESTD1, HGSNAT, UBE3B, GSTM4, CLDN7, MATCAP2, KLRD1, DCAF12L2, SLC43A3, DHRS2, AMOT, GC, CENPV, GABRB1, COMMD3, DNAH6, NEK2, KBTBD2, RBBP8,
ID1, GFOD1, BLOC1S2, MAP3K7, ZNHIT3, SOS1, CBX5, SPTAN1, CCDC181, H4C15, HOXC11, CASP8AP2, RNF115, CASP6, PEG10, CPSF4, UNC13A, KCNH6, DMWD, ZDHHC18, DECR1, MOGAT3, EYA3, NXPH1, TNNC1,
EXO1, ANXA2R, TRAPPC10, ERCC6L2, IGFBP3, CARD16, CNIH4, MEGF8, NOM1, DOK1, AQP3, PHF21B, TMEM209, SLC68A1, GTF2I, KNTC1, CLCN5, CACNA2D1, SH3GLB1, RRAGD, TMCO1, ABLIM1, IVNS1ABP, ITPR2, ARHGAP24,
RBBP4, TRAPPC6A, PTPRN2, IFNLR1, NPNT, ADGRA3, DENND11, HELLS, KIF12, OBSCN, ZNF740, USP11, ACTG1, PLCB2, FAM20B, TRIM36, SYNJ2, ALDH1L2, GNB3, SLCO1B1, IL1R2, CCP110, MMP24, VWA5B2, ACTL6B,
PLCH1, DYNLT2B, NPRL3, HLA-DMB, BBS9, COA1, SLCO5A1, DSEL, ZC3H6, ZNF253, PDE6D, SPRING1, COPS8, C12orf57, LMBR1, ZFP3, PHLDB2, PIBF1, POTEF, PPP1R9A, SEZ6, BLM, POGK, KANSL2, GRM8,
FAM234B, TNFRSF18, DOCK3, TMEFF2, ERG28, GPX7, PSME1, ELF4, ACADM, CITED2, ADCYAP1, LMTK2, FBF1, SLK, SOX4, SLC35F4, FIP1L1, FAM110B, FANCC, SMPD1, TIA1, NFASC, TXNDC16, NFIB, IER2,
CLNS1A, KRT19, MT1E, ID4, GUCY1A2, PAPSS1, CNTN4, CRIM1, NKX2-1, ACSF2, DDIT4L, CDKN2D

Down-regulated or lower (365):
AAK1, GTF2H2, TNFAIP8, ZMIZ1, NCOA1, OR52N2, PPL, SPART, MED12, ELOVL5, ST6GALNAC1, KIF1C, NQO1, ZNF598, COL4A5, DSG2, PPFIA2, PCDHB16, PABPC1, ASPH, GCLM, SLC38A7, THRB, PAGE1, RGS14,
AHDC1, FOXRED2, ELF5, PYGB, HLA-A, FHDC1, TJP1, GPR158, R3HDM1, PLPP1, POU4F1, TNK2, GNB4, GSTM3, PRR15L, TFE3, EHF, RXRA, SERINC5, C13orf46, BHLHE40, LDOC1, OAZ2, SETBP1, TMEM268,
FZD4, DCAF6, LDLRAD3, COL6A1, NEDD4L, CEP70, ESYT3, CDK1, ADRB2, DOP1B, SNAI1, FCGBP, HSPB1, SYAP1, SRCAP, ANK3, KLK2, TBL1X, PPDPF, KLKB1, NUDT12, ARID5A, ZFHX3, ATP2C2, GUCY1A1,
RASA3, UNKL, TTC7B, ZFAND3, MPHOSPH6, FYRD1, ZNF827, ACSL1, ERN1, SLC22A3, ALDH3B2, EPN1, RBM24, DBI, NDUFB4, GDF15, FXR1, KTN1, ADAMTS1, IKZF3, CHORDC1, LAMA4, MOGAT2, SLC7A8, MYO10,
ABCD1, EGF, PPM1K, DDIT4, LRIG1, GTF3A, TSPAN9, EPPK1, MCTP2, C1RL, SLC30A4, FOLH1, PRKD1, EPHX1, FAM162A, ABHD2, CRYBG3, SLC22A31, PRR5, CPEB4, STK39, CNDP2, PER3, CLSTN1, ADH1C,
HSPH1, FADS2, FNDC10, RFX5, ARHGEF26, HIPK2, EGFR, ALOX15, NANS, ATOX1, THBS1, STXBP5L, FGFRL1, ST3GAL1, TM4SF1, RYR2, NPM1, LY6E, NHERF1, SUGP2, MTARC2, RREB1, BHLHA15, ZMYND8, CDCP1,
MFAP3L, CBFA2T2, DTNB, MAPK6, ATP11A, MINK1, APOL2, STAT3, QSOX1, GRIN2C, MORF4L2, EEF1A2, NUCB2, PHAF1, DUSP4, SLC35D4, CCDC9B, TMC6, CMBL, LARP4B, RRBP1, SLC16A1, NETO1, H2AJ, NLGN4X,
COBLL1, HMGA1, WNK2, KDM6A, PPFIBP2, SLC41A1, NSMF, TAF15, MFHAS1, PRKACB, TMEM164, EVL, PODXL2, PPP2R2C, SYVN1, MALT1, FRAT2, SLC6A8, SORD, ACACA, SLC9A2, MID1IP1, HSF1, GMNC, RAB25,
ZNF217, SPECC1L, CYP4F11, ZC3H12A, ENDOD1, KLHL35, RAI1, ITPR1, MKNK2, KIAA1217, CCDC117, HSPA5, SLC16A6, STS, GPRIN2, EFS, LITAF, MIPEP, SIL1, PALLD, JUP, KCNMA1, NMRAL1, SLC9A7, ZNF532,
SLC7A5, TANC1, TNFRSF19, UAP1, TMEM184A, CCDC85C, NDRG1, RAB3B, CYB5A, ITPRID2, CDC42EP3, RAB7A, KAT6B, PRUNE2, SLC45A3, TRIM5, MAOA, ANKRD11, MGMT, GRAMD1A, SHROOM3, PLA2G4F, MYRIP, LEO1, APP,
GRB10, ARSG, TXNDC11, ABCC1, EPHA6, DHCR24, FRY, CCDC141, BAG2, PSCA, MOB3A, EFNA5, TRPM8, ACOX2, USP14, AFMID, FN1, PRRG4, GOT2, DHX36, EPN3, RABGAP1, DPP4, DEGS1, TAOK3,
SFXN2, LRRFIP1, CAPN2, TTR, NLRP2, ABCC4, LRRC8D, SOX12, AK4, NINJ1, IL1RAPL1, CREB3L2, RPF1, SKI, CD99, PARP10, MYADML2, EIF2S3, TENM1, TBC1D30, SLC43A1, IQGAP2, MLKL, AZGP1, ARFGAP3,
MCF2L, FNDC3B, GTF2H2C, PRAME, IGF1R, TMPRSS2, GK5, HEXA, GOLGB1, NEIL2, SEC24D, WASF3, GLI3, RNASET2, MRPL47, PDIA5, EML1, NDN, PFKP, UTRN, KLF13, MAFB, GCNT2, TMTC2, ALDH1A3,
KIF5C, AGR2, SLC35E1, DNAH5, CTSC, ANKRD29, SACK1F, NHSL3, CHAC1, TSPAN15, SOX8, PDS5B, KRT10, TRIM16, SREBF1, LIMCH1, RASSF3, TOX4, GIPC1, MYCBP2, EMP2, AOC2, TMEM185B, CPNE3, ERGIC1,
MMP12, NFE2L2, HYPK, PLEKHB1, AFF4, NKX2-2, MMP15, ADCY1, KLHL21, MID2, MGAT5, SPON2, MRPL41, GCNT1, NEK6
